Gene set: vinburnine-6802
Species: Homo sapiens
Database: Harmonizome dataset CMAP Signatures of Differentially Expressed Genes for Small Molecules
Set type: small molecule perturbation
Association: gene-small molecule associations by differential expression of gene following small molecule perturbation
Measurement: gene expression by microarray

Increased expression (100):
AAK1, ABCA2, ACADS, AHSG, ALDH4A1, ANGPTL2, ANXA2P1, APBB2, ARID5A, ASPH, ATF7, AURKA, BLZF1, CAMK1D, CAMKV, CCN2, CFLAR, COL6A1, CRTC1, CYLD, DBN1, DCTN1, DNAJB5, DOK1, EHBP1L1,
ETV6, FBLN1, FGD1, FN1, FSHB, FUT7, GFER, GLYR1, GNG7, GPR68, GRM1, GSAP, HFE, HUS1, ICAM1, IFI27, IFIT1, IGHG1, IL1RN, IQCC, JAK2, KDM4B, KMO, KRT19P2, LAMP3,
LMF2, LPCAT4, LRRTM2, MMP19, MST1R, MTA2, MTCL2, MUC5AC, MYBPC3, MYL10, NOP16, NR2F1, OAS1, OASL, OSGIN2, PLAU, PLCB1, POU5F1B, PSD3, PSG6, PTPN22, RAD51, RALGPS2, SHFL, SLC22A17,
SLC7A8, SLC9A7, SMPX, SNTA1, SP100, SPTAN1, SPTBN5, SSX3, TAPBP, TAT, TBC1D22A, TMEM63A, TROAP, TSC2, TTC38, UBA7, VASH2, VIPR1, WHRN, XDH, YY1, ZC3H7B, ZFYVE9, ZMIZ2, ZNF862

Decreased expression (96):
NNAT, EHMT1, SCUBE2, MGC12488, GID4, LINC00115, CBX4, BCL11B, CYP20A1, SFT2D2, STMN3, ZKSCAN4, GNE, ZNF85, R3HCC1L, LIN7B, PDE12, PRSS16, HOXC8, KIAA0894, ALDH1A3, C22orf46P, CEP97, PLCB3, PCDH12,
RNPEPL1, ERN2, PRELID3A, MINDY3, TRAPPC14, MAP6D1, GNG4, SMR3A, B4GALT2, MICAL1, CORT, CNKSR1, ARID3B, TBX19, CLCN2, USP20, HOXA5, IFT22, FAAP24, PGP, PICK1, CDK3, ADPRM, TNS2, YY2,
SAMHD1, FAM30A, KPTN, GAMT, SCD5, CHML, NUP62CL, ZFTRAF1, ZNF442, PRR3, RPAP1, PLEKHA6, ZNF211, ZNF571, SNHG20, PLCXD1, DTX4, LPXN, RPGR, FER, KLF7, GJA1, HPS6, PCBP4, ELF3,
TBC1D17, TOPORS, H2AC6, MSANTD2, ZNF696, H2AC17, KDM7A, PPP5C, C19orf73, OVGP1, MAP3K1, TUBA3C, SCAI, SEMA4A, PLEKHB1, ZNF408, FAAH, ZNF227, CYP26A1, NIPAL2, HOXC6
